Organism: Homo sapiens
Source: Harmonizome dataset LINCS L1000 CMAP CRISPR Knockout Consensus Signatures
Set type: gene perturbation
Association: gene-gene associations by differential expression of gene A following perturbation of gene B
Measurement: gene expression by L1000 assay

Increased expression (250):
S100A8, RPS4Y1, DEFB1, S100A7, MAL, NVL, S100A9, ADA, TFPI, TFPI2, EIF1AY, CSTA, DNTT, RB1, SERPINB2, ISG20, H1-2, KDM5D, CMAHP, ADI1, LGALS13, MT2A, SLC1A1, KYNU, LAMB1,
DIPK1A, RARRES1, PI3, LPAR6, MT1X, EFEMP1, SCN3A, CXCL1, EDN3, GNAS, CITED2, CEBPA, PSAP, VLDLR, STMN2, WASHC4, RCBTB2, RCAN1, DPYD, CXCL8, RGS4, ATF3, MT1HL1, CKAP4, KRT13,
HPRT1, JCHAIN, PITX3, H2AC6, CD1E, IFIT1, PRR7, RHCG, SPRR3, TMEM230, CHGB, AOX1, SMAD3, MT1H, FXYD2, DEGS1, USP9Y, RAB4A, SNAP25, DLD, BPHL, MEN1, DMTF1, AFF1, BPGM,
PLIN3, KCNJ16, QRSL1, MT1G, XPO7, PITX1, DHTKD1, CAMK2N1, YPEL5, SLC3A1, UGP2, ABCG2, NXPE3, UCHL1, CD9, SINHCAF, BCAT1, DSTN, ATP6V0A4, SLC5A6, HMGA1, GAP43, DNAJC12, HAND2-AS1, HEBP2,
EAF2, E2F2, BLNK, SGCB, SCPEP1, TUBB2A, CXCL5, CHRNA3, PTGER4, S100A10, POU2AF1, MICB, FBXO28, CNOT4, PRKCA, DAZAP2, CLCA4, GLDC, DNAJB9, SLC12A1, CNIH4, ACAT1, DDX3Y, L1CAM, KRT7,
RNASET2, BRINP3, ZFP36L2, GNS, CRIPT, CXCL3, MAB21L1, BAZ1A, CCNG1, VPREB1, PRKAR2B, RGS10, PRPF4, PPA1, CD1D, VAMP7, KRT5, FKBP11, COG7, MZB1, PPFIBP1, GALNT14, DHRS9, CRABP1, H2BC5,
SLC25A3, PAPPA, SYNJ1, PARD3, SGCG, GLIPR1, SH3TC1, OLR1, PPID, MX2, ESD, NEU1, OAT, NUDT9, ADH5, HSPB1, NELL2, F12, AREG, GULP1, CPVL, CS, TFAP2C, KRT15, RIOK3,
CES1, CCNB1IP1, PPP2R3C, ANTXR1, ZNF277, TTTY15, C1QBP, ACVR1B, SNHG32, CALML5, CETN2, CYB5R4, GRB7, SKIC8, CST6, YWHAQ, RMND1, HS2ST1, SELENOT, PARP8, CHST7, MRS2, PRR13, CCDC28A, IL10RB,
FYB1, PRDX3, EIF3E, EAPP, CHFR, ACOX2, VNN1, PLAU, F2RL1, MAT2B, ME2, GOLT1B, VCAN, DKK1, PDZK1IP1, ACVR2A, SLC2A5, SPATS2, SUCLG1, SLC31A1, CDH16, MME, SPCS1, CRNN, MS4A12,
CACNA2D3, ERP44, SSR3, LIG4, MT1F, DHRS7, LTA4H, MKKS, THBS1, GFPT2, CD1B, ERAP2, TAGLN3, SMPDL3A, PBLD, PAQR3, USP15, OSER1, SERPINB1, VIM, LAT2, MAP1LC3B, HTR2B, CHEK1, IDH3A

Decreased expression (249):
XIC, NFATC3, TLCD3A, AZGP1, MFAP2, TFF3, ELN, SOX9, SMC1A, HPGD, STC2, AUTS2, ARPP19, STK10, TMEM204, FGFR3, GSTA1, TPSAB1, DACH1, RNASE1, TIMP3, COL2A1, DAAM2, MYO5C, TNS3,
SCD, CPA3, GAREM1, CYP2B6, BGN, FBN2, APOLD1, MICAL2, TGFBI, VWF, TPBG, CACNA2D2, PCP4, EFNB2, AKR1C3, SH3BP4, ADGRF5, SPRY2, CPB1, CYP4B1, FIS1, A2M, DHCR24, IGFBP2, AQP1,
PDGFD, PTGS2, FBN1, KAZN, PCDH17, HMGCS2, MMP2, CBX5, KLF5, DCHS1, PRKCZ, SCD5, ABCB6, FARP1, DOCK9, SLIT2, CLIC5, ARHGEF12, PMP22, XYLT1, TTN, GRIA2, OLFML2B, AGT, PPP1R13B,
SLC27A2, ITGB4, TNIK, KCNJ2, BLTP2, FOLR1, ZBTB20, CIT, NFKBIE, MAP7, SERPINB5, TNS1, ID4, PRDX2, CDH5, FILIP1L, CISH, KIF5B, ERBB4, TNC, CDK19, NUSAP1, TNNI2, NES, AKR1C1,
GNA11, TBX3, ARAP2, USP7, SLC39A6, MGLL, VASH1, RHOBTB3, SNAI2, LONP2, LSM5, PHACTR2, AGR2, PKP4, SDC3, EVA1B, CHMP4A, PXDC1, ACTC1, HSPG2, IL17RB, PHLDA1, TBL1X, FRY, C1QA,
MAGED2, BCAT2, HMG20B, CCND2, GPX2, HERC2, ENTREP1, DYNC1LI2, C1QB, RGL1, ZFP36L1, TNNC1, THBS4, ARID1A, MYBPC1, CCL4, TAF15, LCP1, SEC14L1, PIP, ABHD4, ATP8B1, MB, ERBB2, SIRT3,
TNK2, CILP, EXOSC10, ANKRD11, FYN, NDE1, RELB, CBX1, KIF20A, SMTN, ELAPOR1, TSPAN13, SPARCL1, EXOC7, PLXND1, GOLGA8A, CSF2RB, ZWINT, C4BPA, SPON1, REC8, ACTN4, SPEN, ZNF395, GPR171,
FBXW12, GAB2, DYNC1H1, PGGHG, PDGFC, AGTR1, MFN2, RAMP3, CKM, DDR2, ITPKB, NSD2, EIF1AX, ALOX5, SLC7A8, SYNE1, TCF4, FAM107A, CCNF, DST, FGFR1, RYBP, FABP4, CHD7, SLC2A1,
GNB1, LGALS1, PDXDC1, TIMP1, PDGFRB, CD36, PLEKHA5, FZD10, FUT8, GCLC, GATA2, CCL19, RPS6KA2, CDC42, PPFIA1, EIF4G3, CDC42BPB, LSS, SLC7A5, MCTP2, DVL1, ATP5ME, SIPA1L1, SERPINE2, BTBD3,
TGFBR2, ZNF587, GPC3, WSB1, FKBP9, ABAT, ABL1, TNNT1, ANP32E, ZNF160, SLC12A7, BCL7B, REN, HEPH, WWC3, ASPN, RAPSN, TCN1, NEO1, CREBBP, PLA2G7, DNAJA3, LGALS3, CHERP

Gene set: SLC19A3
solute carrier family 19 (thiamine transporter), member 3. This gene encodes a ubiquitously expressed transmembrane thiamine transporter that lacks folate transport activity. Mutations in this gene cause biotin-responsive basal ganglia disease (BBGD); a recessive disorder manifested in childhood that progresses to chronic encephalopathy, dystonia, quadriparesis, and death if untreated. Patients with BBGD have bilateral necrosis in the head of the caudate nucleus and in the putamen. Administration of high doses of biotin in the early progression of the disorder eliminates pathological symptoms while delayed treatment results in residual paraparesis, mild mental retardation, or dystonia. Administration of thiamine is ineffective in the treatment of this disorder. Experiments have failed to show that this protein can transport biotin. Mutations in this gene also cause a Wernicke's-like encephalopathy.[provided by RefSeq, Jan 2010] (NCBI Entrez Gene Database, 80704)
Link: https://ncbi.nlm.nih.gov/gene/80704
